Organism: Homo sapiens
Source: Harmonizome dataset LINCS L1000 CMAP Chemical Perturbation Consensus Signatures
Set type: small molecule perturbation
Association: gene-small molecule associations by differential expression of gene following small molecule perturbation
Measurement: gene expression by L1000 assay

Increased expression (11):
HMG20B CASQ1 COQ8A SCN4A TRDN UBQLN2 TRIM48 MYH1 GAGE1 PPP1R3A PNLIPRP2

Decreased expression (4):
- KLHDC2 (kelch domain containing 2)
- CASP10 (caspase 10)
- SIRT3 (sirtuin 3)
- KLKB1 (kallikrein B1)

Gene set: nomegestrol
